# Ciglitazone

Organism: Homo sapiens
Source: Enrichr library LINCS L1000 Chem Pert Consensus Sigs
Set type: genes differentially expressed after treatment with a drug or compound
Resource: https://maayanlab.cloud/sigcom-lincs/#/Download

Up-regulated or higher (248):
A2M, ABCG2, ABHD4, ACKR3, ADGRG6, ADIRF, ADK, AFF1, AHCY, AK4, ALCAM, ALDH5A1, ANOS1, ANP32B, ANXA1, ANXA3, APBB2, ARAP2, ARHGEF4, ARNT2, AZU1, BCL2A1, BHLHE41, BID, BRCA1,
C5AR1, CA2, CALM3, CANX, CAPRIN1, CAV1, CAV2, CCN2, CD40, CD52, CD59, CD83, CDC123, CDC20, CDCA4, CEACAM6, CHEK2, CHN1, CHPT1, CKS1B, CLDN1, CLTB, COL10A1, COL11A1, COL4A5,
COL5A2, COL7A1, CPE, CPNE1, CPS1, CRABP1, CRELD2, CSGALNACT1, CSTA, CXCL1, CXCL14, CXCL2, CXCL3, CXCL5, CXCL6, CXCL8, CYBRD1, CYP4B1, CYTIP, DAXX, DHRS2, DLK1, DSG3, DTX4, DUSP1,
EAPP, EDN3, EFNA1, EGLN3, EGR2, EIF2S3, EIF5, EIF5A, ELANE, ELK3, ERG, ETNPPL, EVI2A, F2RL1, FABP4, FABP7, FAH, FBL, FGFR2, FKBP10, FN1, FOSB, FOSL2, FSCN1, FXYD5,
GDI2, GJA1, GLIPR1, GPER1, GPM6B, GRB7, GRP, HAUS4, HES1, HHEX, HLX, HMGA1, HOPX, HOXB2, HPD, HS2ST1, HSPA6, ID3, IKZF1, IL1RN, IRAK3, ITGB1BP1, ITGB6, ITPR1, IVNS1ABP,
JADE2, KRT16, KRT17, KRT18, KRT6B, KRT7, KYNU, LAMB3, LAMC2, LAPTM5, LMO3, LOXL2, LRRN3, MAFB, MAP4K4, MAP7, MARCKS, MBOAT7, MMP12, MNDA, MPO, MPZL2, MT1F, MT1H, MT1HL1,
MT1X, MYBL2, NAB1, NCF2, NDC1, NDN, NEBL, NETO2, NIF3L1, NINJ1, NLGN4X, NMI, NOLC1, NPY1R, NQO1, NTRK2, NUP85, OPN3, OXA1L, PAF1, PBX3, PCDH9, PCNA, PFKFB3, PIK3CD,
PKP1, PLAU, PLK1, PLOD2, PPBP, PPIH, PPOX, PRDM2, PRKACB, PRMT5, PSD3, PTDSS1, RBMX, RCN2, RGCC, RGS5, RNASE2, RSL1D1, S100A2, S100A8, S100A9, S100P, SDC1, SDC2, SELENOP,
SERPINB5, SH3BGRL, SHB, SHC1, SIK1, SIRPA, SLC22A1, SLC25A14, SLC2A1, SLPI, SPARC, SPP1, SPRR3, SRGN, SRPX2, SSBP2, TACSTD2, TASOR2, TBL1XR1, TCIM, TCP1, TFAP2C, TGFBR2, TGIF1, THBD,
THBS1, TIMM9, TKT, TM4SF1, TMEM45A, TMEM47, TNFAIP6, TPBG, TREM1, TRIM29, TRPS1, TSPYL5, TUBA4A, TXNDC9, UBE2E3, USP7, UTP14A, VPS35, WASF2, WDR43, WNT5A, XPO1, XRCC5

Down-regulated or lower (247):
ABCC4, ABHD11, ACAD8, ACSL4, ACTN2, ADAMTS1, ADARB1, AGR2, AKAP8L, ALDH2, ANK2, APOBEC3G, APOD, ARID4B, ARID5B, ASNS, ASS1, ATOX1, ATP2A3, ATP5MF, ATP6V0E2, BIK, C1R, C1S, CA11,
CAPN2, CASP3, CCDC28B, CCL19, CCL5, CCN3, CCNJ, CCR2, CD2, CD38, CD3D, CD44, CD46, CD58, CD8A, CEACAM5, CHI3L1, CHUK, CILP, CITED2, CKB, CKM, CKMT2, CLGN, CLN5,
COG2, COL6A3, COLEC12, CPM, CREB3L1, CSF2RB, CXCL10, CXCL11, CXCL13, CXCL9, CYB5R1, CYCS, CYP51A1, DAB2, DCLK1, DDAH1, DEGS1, DENND1B, DEPP1, DEPTOR, DES, DHRS7, DKK1, DLC1, DMPK,
DPP4, DUSP10, DUSP5, ELN, EMX2, ENAH, ENPP2, EPHX1, EPS8, FABP6, FAM117A, FAM3C, FAM8A1, FBXO11, FIS1, FKBP11, FLNC, GALC, GATA6, GEM, GLO1, GMPR, GRSF1, GUK1, GYG1,
HACD1, HLA-B, HMGCS1, HOXC6, HSPB3, HSPB6, HSPB7, IFI27, IFI44L, IFI6, IFIT1, IFIT5, IFRD1, IGFBP2, IKBKE, IL6R, IPO13, IRF7, IRF9, ISCU, ISG15, ITGA7, JMJD6, KCTD12, KIF5B,
KLC1, KLHL41, KLK11, KMT5B, LAMP3, LAP3, LAT2, LGALS2, LGALS3, LGALS3BP, LIMA1, LPCAT1, LSS, MAB21L1, MAGED1, MAMLD1, MAOB, MDK, MIA3, MLPH, MSRB2, MUC5B, MX1, MX2, MXRA7,
MYCN, MYOM1, MYOT, NAV3, NDUFS8, NEUROD1, NFE2L1, NKG7, NPR3, NUPR1, NUSAP1, NXN, OAT, P4HTM, PAM, PAPSS2, PAQR3, PCBP4, PDE4DIP, PDLIM5, PEG10, PENK, PFKL, PFKM, PHLDA2,
PHYH, PIEZO2, PITPNC1, PLA1A, PLAAT3, PLAAT4, POLR2J, PPIC, PPP2R5E, PRDX2, PRSS8, PRUNE2, PSG5, PSMB9, PTGDS, PTGER4, PTN, PTP4A2, PTP4A3, RAB11FIP2, RBCK1, RBM48, RDH11, REEP1, REG3A,
REPIN1, RHOB, RHOBTB3, RPS4Y1, SCAF4, SERPINE2, SLAMF1, SLC1A3, SMURF2, SNAP25, SOAT1, SPATA20, SPINK1, SPON2, SPRY2, SQLE, STAT1, TAP1, TBCE, TCAF1, TFF1, TFF3, TGFBR3, TIMM22, TIMP1,
TM7SF2, TMC5, TMEM255A, TNIK, TNNC2, TRAF5, TRIB2, TRIM37, TSPAN7, TTC39A, TUBB2A, TWF1, TXNIP, VAMP3, XAF1, ZBTB10, ZBTB18, ZIC1, ZKSCAN1, ZNF586, ZNF91, ZSWIM8
